# Genes Down-Regulated In Myotonic Dystrophy 2 Markes In Human Hippocampus GSE68890

Organism: Mus musculus
Source: Enrichr library HDSigDB Mouse 2021
Set type: gene signatures collected for Huntington's disease research
Resource: https://www.hdinhd.org/

Genes (100):
Acad8 Acan Actb Adam21 Adcy2 Adnp Adprhl1 Adra1a Aldh8a1 Alkbh2 Als2cl Ankrd34c Armc5 Ascc1 Asic2 Atxn1 B3gnt2 Braf Bysl Ccnb1 Ccne2 Ccnt2 Cops3 Cotl1 Cyb561d1
Cyp4x1 Dennd1b Ecpas Ei24 Eif1ad Elovl4 Ephb1 Farp1 Gabrb2 Galnt14 Garnl3 Gata2 Gnaq Gpatch11 Gstt2 Hapln3 Hapln4 Hnrnph1 Hspa14 Hyal3 Hymai Immp2l Ints1 Islr2 Jdp2
Kcnd2 Kcnq1 Krt10 Lcat Leprotl1 Maf1 Mafb Mbd1 Nit2 Nkx2-1 Npm3 Ocrl Opn4 Pdzd11 Pias2 Pisd Plekhm3 Psca Ptrh2 Rap1gds1 Rbm38 Reep6 Rufy1 Sae1 Scrt2
Six1 Slc25a41 Slc39a10 Slitrk4 Srd5a1 St3gal6 Stard13 Stard8 Sync Tctn3 Thap4 Timm22 Tmem62 Trim54 Ttc9c Ttll6 Tvp23a Ufsp2 Ulk4 Vps16 Vps37d Wdfy1 Xrcc1 Zfat Zscan26

Study: GSE68890
